# CPC012 ASC 24H-k784-3131-10.0

Organism: Homo sapiens
Source: Enrichr library LINCS L1000 Chem Pert
Set type: genes differentially expressed after treatment with a drug or compound
Resource: https://clue.io/

Up-regulated or higher (48):
- ADRB3 (adrenoceptor beta 3)
- AHNAK (AHNAK nucleoprotein)
- ALOX5AP (arachidonate 5-lipoxygenase activating protein)
- ANK1 (ankyrin 1)
- ARSD (arylsulfatase D)
- ATP2B3 (ATPase plasma membrane Ca2+ transporting 3)
- BHLHE40 (basic helix-loop-helix family member e40)
- BSPRY (B-box and SPRY domain containing)
- CA4 (carbonic anhydrase 4)
- CALU (calumenin)
- CCND1 (cyclin D1)
- CD40 (CD40 molecule)
- CD44 (CD44 molecule (IN blood group))
- CDC20 (cell division cycle 20)
- CNMD (chondromodulin)
- DBI (diazepam binding inhibitor, acyl-CoA binding protein)
- DDX4 (DEAD-box helicase 4)
- DICER1 (dicer 1, ribonuclease III)
- DTNA (dystrobrevin alpha)
- DUSP3 (dual specificity phosphatase 3)
- DYNC1LI1 (dynein cytoplasmic 1 light intermediate chain 1)
- FOXC2 (forkhead box C2)
- GALR2 (galanin receptor 2)
- GFAP (glial fibrillary acidic protein)
- GINS3 (GINS complex subunit 3)
- GOLGA2 (golgin A2)
- GUF1 (GTP binding elongation factor GUF1)
- HAVCR1 (hepatitis A virus cellular receptor 1)
- HDAC6 (histone deacetylase 6)
- HOXA11 (homeobox A11)
- HSPH1 (heat shock protein family H (Hsp110) member 1)
- IL16 (interleukin 16)
- IPO4 (importin 4)
- KIF18B (kinesin family member 18B)
- MACO1 (macoilin 1)
- NABP1 (nucleic acid binding protein 1)
- NEU2 (neuraminidase 2)
- NOX4 (NADPH oxidase 4)
- NPM1 (nucleophosmin 1)
- NREP (neuronal regeneration related protein)
- PPP1CA (protein phosphatase 1 catalytic subunit alpha)
- PRKG1 (protein kinase cGMP-dependent 1)
- PTK2B (protein tyrosine kinase 2 beta)
- RASGRF1 (Ras protein specific guanine nucleotide releasing factor 1)
- SIGLEC8 (sialic acid binding Ig like lectin 8)
- SPICE1 (spindle and centriole associated protein 1)
- TAF1A (TATA-box binding protein associated factor, RNA polymerase I subunit A)
- USP7 (ubiquitin specific peptidase 7)

Down-regulated or lower (158):
ACAA2, ACO2, ACTB, ACTL8, ADI1, AKT1, ALDH18A1, ALPL, ANGEL2, AP3D1, APOC4, APOD, ARHGAP25, ARHGAP33, ARHGDIB, ARSL, ASGR2, ASH1L, ASRGL1, ATF4, ATP5MJ, AVEN, BAD, BCAP29, BCLAF1,
BCR, BRCA2, BTC, C1QB, C2, C2CD2, C2CD2L, CACNB1, CCDC33, CCKBR, CD53, CD55, CD6, CD7, CD86, CD8B, CDC14B, CDH2, CDHR1, CDK13, CDKL5, CDKN2D, CEBPE, CENPA, CES3,
CHRNA4, CMPK1, CNOT4, COA1, COL11A1, COL19A1, COPE, COPZ1, COPZ2, CORO1A, CPNE3, CPNE6, CPS1, CPS1-IT1, CREB1, CROCC, CSNK1G1, CTBP2, CYTH1, DEGS1, DENR, DHRS7, DHRS7B, DIAPH1, DKC1,
DOK4, DPF2, DSP, DTX2, DUSP3, EIF3M, ELK4, ENPP1, EPB41L2, ESRRA, ESS2, FAM163A, FBXO11, FHL1, FLOT1, FTSJ1, FUBP1, GAD2, GPATCH3, GPN2, GRID2, GRK3, GRM1, HAGH, HBB,
HERC4, HLA-DOA, HLA-DRA, HSPB1, HTT, IFNA2, IFNW1, IGF2R, IKBKB, IKBKE, IPO7, IQGAP1, KAT7, KHDRBS3, LAGE3, LAMP5, LIMCH1, LINC00574, LOC644450, LSR, MAPKAPK5, MAU2, MUC1, MYL9, NPEPL1,
NRIP3, NUP133, NUP62, NUS1P3, OXCT1, PAGR1, PIGB, PLXND1, PPIA, PRY, RAB27A, RACK1, RADX, RBM15B, RECK, REEP4, RPA1, RREB1, SLC25A16, SNCA, SNX6, SORBS3, SPINK2, STAT5B, STX1A,
TIMM17B, TIMM8A, TMEM230, TMEM50A, TRIM13, TSEN2, YJU2, ZC2HC1C
